COX6A2
Homo sapiens, CM4AI KOLF21J CRISPRi Gene Perturbation Atlas, Harmonizome

Up-regulated genes (250):
DSC1, SAXO4, GH2, PLA2G5, KHDC3L, TLR2, ZC3H11D, GABRE, SAMD11, PCDHGA4, IRF9, PRSS3, PGAM2, DMP1, NCCRP1, BAIAP2, XIRP2, AQP7, SIAH3, SLC16A6, SLC46A2, LGR5, HMX2, HCK, FUT6,
GP1BA, SLC9A2, RSAD2, ZNF222, SPDYE11, C2orf78, FERMT3, OLIG2, TTC29, HMGCLL1, BRINP3, SDSL, PCDHB7, SAPCD1, PAX7, EFTUD2, WDR72, C1orf53, SRRM5, IRF7, SDK1, SLC23A1, DAGLA, PCDHB16, MYO18B,
SPN, CCR3, GNA15, LY6G6D, SLC5A7, CPA2, RERGL, FAM9B, SLC22A13, VWC2L, C16orf54, CSAG3, MGAT4C, ODF2, LMOD3, PRODH, DAPL1, GLRB, DDX43, WNT4, OR10A2, GYPE, DMRTC1B, PRRT1B, DPCD,
BHLHA9, SHC4, ELAVL3, TMEM179, DNAH10, CYP2D6, IBTK, HAS2, PDE1B, LRRN4, LMX1B, BTLA, MS4A6A, AMY2B, RASL11A, DNAH12, TMEM236, SP100, H1-1, CCN5, RAMP3, CPA1, UTS2R, TNFSF13B, TM9SF3,
DYDC1, PLGLB1, ZNF365, CD6, FAM151A, DAW1, TMEM171, CEP76, MAGEB17, SPDYE16, KCNIP2, FBXO15, APOA1, MLIP, CSPG4, PGAM4, PLCD4, RORB, HS3ST3A1, C1orf116, CD177, BMP5, THSD1, C6orf47, TRAF3IP3,
FADS6, GALNT14, ZNF554, SLC35G5, TADA1, GUCY2D, SDF4, MYMK, NHLH2, OXSM, MARCHF10, TEX46, TMEM213, DPYSL4, IL23R, SNTN, KEL, EID3, ZNF211, PKD2, TMEM79, CLIP4, NPIPB15, MYH7B, ATP6V1G2,
GJB3, PRRT1, ANKRD53, IDH3G, SLCO1C1, INAFM2, MB21D2, FKBP1C, KLHL33, GOLGA6C, ITPKA, ANKRD63, SAXO5, SLC25A20, GARS1, PLA2G10, NIM1K, CFAP210, SH3BP1, MUSTN1, HBZ, EXOC3L1, LEF1, P2RY8, ARL8A,
MAMDC4, LRRC55, DNAH1, CDK5RAP1, PNMA8B, PPP1R14C, PTGDR, DLEC1, GOLGA6L4, ZNF841, NOTCH2NLB, B3GALT2, MUSK, MDFIC2, DHRS9, MCEMP1, ZNF784, ABCA13, MINDY4B, ACSL5, AKR1D1, FOXN4, PER1, CCNA1, FGFBP2,
ZFAND3, SHISA7, AASDH, WBP4, TNC, VCX3B, POTEF, CSGALNACT1, SERPINA10, CPLX1, CST7, LY6S, RNASE4, PCDHAC1, WDR73, SPDYE6, GABBR1, CLCNKA, SLC25A47, CCDC62, GPNMB, SQOR, AGO2, HMG20A, MYH4,
CCDC178, MGAM, HS3ST6, PIH1D2, PABPC1L2B, WNT9A, SP140, NOMO3, VWA7, ASPA, PLPPR4, DGCR8, ZNF585B, WEE2, P2RY13, NKAIN3, PTH2R, KMO, SMIM31, LMO2, OR1A1, CACNG4, FABP12, TTLL2, DRC10
